Organism: Homo sapiens
Source: Harmonizome dataset Tahoe Therapeutics Tahoe 100M Perturbation Atlas
Set type: drug perturbation
Association: gene-drug perturbation associations by differential expression of gene following drug perturbation
Measurement: gene expression by RNA-seq

Increased expression (100):
TXNRD1, PLEC, LMTK2, PABPC1, HSP90AB1, DOCK5, GLS2, SMAD3, SQSTM1, IGFBP3, MYH9, POTEF, APLP2, VCL, FTH1, ITGB1, EIF3A, PTK2, RABGEF1, PCBP2, SPTBN1, EEF2, HNRNPU, ZEB1, YWHAG,
ASPH, VCAN, CANX, CAB39, RTN4, MYOF, DDX60L, MUC17, TRRAP, PARD3, ANXA11, CORO1C, ARHGAP42, AGAP1, HERC4, PSME4, CAPN2, IPO7, VPS13B, DDX5, MCL1, IMMP2L, MYO6, SIK3, PHLDA1,
ACTN4, CDH17, B4GALT5, UBR5, TUFT1, TOP1, SLC20A1, ZFAND3, PTEN, ARHGAP26, DNAJA1, VMP1, EPB41L1, SEPTIN9, WWC1, ZNFX1, CCNY, EEF1G, STAT1, RAB10, FOXO1, EXT1, NCOA3, ABTB2, RAPH1,
CTNNA1, HAPSTR1, STAT3, AGO2, B2M, SFTPA2, UBE2R2, PDE4D, CDHR2, DIP2C, TNPO1, ACSL3, HNRNPA1, NALF1, KMT2C, PALM2AKAP2, PRKG1, PPP1R15A, NOS1AP, HNRNPA2B1, RASAL2, USP34, MED13L, HSPD1, HLA-E

Decreased expression (100):
LAMB3, BAIAP2L1, TMSB10, NDRG1, FLNB, DHRS9, F3, S100A10, ESYT2, LAMA4, UBA6, GAPDH, PGK1, ERO1A, VIM, TPT1, ARPC1A, MBOAT2, SACK1A, HSP90B1, FAM107B, CSTB, EMP1, PTMA, ATP2B4,
CD55, S100A11, DSG2, S100A6, CEACAM6, BZW1, FAM13A, KLK10, ERRFI1, KCNK1, LMO7, MXI1, GNAS, WSB1, SLC35F3, TM4SF1, RPL12, CD59, CNOT2, ANXA2, SPAG9, CEACAM5, ARL6IP1, RIOK3, TMBIM1,
APBB2, S100A4, NBEAL1, ANLN, CD2AP, RPL35A, ANKIB1, RPS21, EXOC1, CALM2, MORF4L2, SREK1IP1, MXD1, RPL34, SPATS2L, SRP54, NPEPPS, DUSP6, MINDY2, ANXA1, RPL23, ERC2, SDC4, PSD3, INPP5D,
KDM3A, ITGA2, RPL27A, TPI1, SEC24A, AHNAK, S100A9, BNIP3L, KLF6, INSIG2, PTPRR, KIF13B, PLEK2, IFI6, BIRC6, ENO1, FUT8, GNAI2, SLC2A1, BLZF1, SH3BGRL3, SRSF11, MARK3, FERMT1, SMURF1

Gene list: Bestatin (hydrochloride)_AsPC-1
Bestatin (hydrochloride) perturbation in AsPC-1 cell line (Tahoe Therapeutics)
